CPC002 HA1E 24H-gr 159897-10.0
Homo sapiens, Enrichr library LINCS L1000 Chem Pert

Set type: genes differentially expressed after treatment with a drug or compound
Resource: https://clue.io/

Up-regulated or higher (78):
- IL17RB (interleukin 17 receptor B)
- EDA2R (ectodysplasin A2 receptor)
- ITGB5 (integrin subunit beta 5)
- ALDOA (aldolase, fructose-bisphosphate A)
- TRAPPC6A (trafficking protein particle complex subunit 6A)
- ALG12 (ALG12 alpha-1,6-mannosyltransferase)
- DNAJB4 (DnaJ heat shock protein family (Hsp40) member B4)
- IL16 (interleukin 16)
- UBR7 (ubiquitin protein ligase E3 component n-recognin 7)
- TADA3 (transcriptional adaptor 3)
- RREB1 (ras responsive element binding protein 1)
- CPD (carboxypeptidase D)
- ITGB1BP1 (integrin subunit beta 1 binding protein 1)
- CDC14B (cell division cycle 14B)
- USP15 (ubiquitin specific peptidase 15)
- ALDH9A1 (aldehyde dehydrogenase 9 family member A1)
- ZZEF1 (zinc finger ZZ-type and EF-hand domain containing 1)
- LMX1B (LIM homeobox transcription factor 1 beta)
- ZZZ3 (zinc finger ZZ-type containing 3)
- RPA1 (replication protein A1)
- HSPG2 (heparan sulfate proteoglycan 2)
- ACTL7A (actin like 7A)
- ADK (adenosine kinase)
- BRD3OS (BRD3 opposite strand)
- LIG3 (DNA ligase 3)
- DTX2 (deltex E3 ubiquitin ligase 2)
- IGFALS (insulin like growth factor binding protein acid labile subunit)
- CTNNAL1 (catenin alpha like 1)
- CTTN (cortactin)
- TM9SF1 (transmembrane 9 superfamily member 1)
- KBTBD11 (kelch repeat and BTB domain containing 11)
- CLEC1B (C-type lectin domain family 1 member B)
- NPEPL1 (aminopeptidase like 1)
- NPDC1 (neural proliferation, differentiation and control 1)
- ZNF839 (zinc finger protein 839)
- ITGA2B (integrin subunit alpha 2b)
- TNFRSF9 (TNF receptor superfamily member 9)
- ZP2 (zona pellucida glycoprotein 2)
- BATF (basic leucine zipper ATF-like transcription factor)
- ZNF84 (zinc finger protein 84)
- ENPP1 (ectonucleotide pyrophosphatase/phosphodiesterase 1)
- PATJ (PATJ crumbs cell polarity complex component)
- ZNRF4 (zinc and ring finger 4)
- LPAR2 (lysophosphatidic acid receptor 2)
- ITGA4 (integrin subunit alpha 4)
- H2BC8 (H2B clustered histone 8)
- TIMP3 (TIMP metallopeptidase inhibitor 3)
- SERPINB13 (serpin family B member 13)
- PHKA1 (phosphorylase kinase regulatory subunit alpha 1)
- POLR1HASP (POLR1H antisense, pseudogene)
- SPICE1 (spindle and centriole associated protein 1)
- RAD50 (RAD50 double strand break repair protein)
- PLEKHH3 (pleckstrin homology, MyTH4 and FERM domain containing H3)
- KATNA1 (katanin catalytic subunit A1)
- GALNT10 (polypeptide N-acetylgalactosaminyltransferase 10)
- LIMCH1 (LIM and calponin homology domains 1)
- EPB41L2 (erythrocyte membrane protein band 4.1 like 2)
- IDUA (alpha-L-iduronidase)
- MOCS2 (molybdenum cofactor synthesis 2)
- TBC1D1 (TBC1 domain family member 1)
- COPS8 (COP9 signalosome subunit 8)
- APMAP (adipocyte plasma membrane associated protein)
- TAPBPL (TAP binding protein like)
- HTR5A (5-hydroxytryptamine receptor 5A)
- PPIC (peptidylprolyl isomerase C)
- TEAD3 (TEA domain transcription factor 3)
- GMNN (geminin DNA replication inhibitor)
- CYP2E1 (cytochrome P450 family 2 subfamily E member 1)
- HLA-DRA (major histocompatibility complex, class II, DR alpha)
- FASTKD5 (FASTK mitochondrial RNA regulator 5)
- FOXM1 (forkhead box M1)
- RPL18 (ribosomal protein L18)
- ETF1 (eukaryotic translation termination factor 1)
- ABCB6 (ATP binding cassette subfamily B member 6 (LAN blood group))
- REEP4 (receptor accessory protein 4)
- TJAP1 (tight junction associated protein 1)
- ATP8B2 (ATPase phospholipid transporting 8B2)
- NAXD (NAD(P)HX dehydratase)

Down-regulated or lower (45):
- ACO2 (aconitase 2)
- ADAM3A (ADAM metallopeptidase domain 3A (pseudogene))
- ADCY2 (adenylate cyclase 2)
- AGO2 (argonaute RISC catalytic component 2)
- AKR1C1 (aldo-keto reductase family 1 member C1)
- ALDH18A1 (aldehyde dehydrogenase 18 family member A1)
- AP3S2 (adaptor related protein complex 3 subunit sigma 2)
- APC (APC regulator of Wnt signaling pathway)
- APC2 (APC regulator of Wnt signaling pathway 2)
- APOA1 (apolipoprotein A1)
- AQP1 (aquaporin 1 (Colton blood group))
- ATP4A (ATPase H+/K+ transporting subunit alpha)
- ATP6V0E1 (ATPase H+ transporting V0 subunit e1)
- AURKA (aurora kinase A)
- BABAM2 (BRISC and BRCA1 A complex member 2)
- BCL7A (BAF chromatin remodeling complex subunit BCL7A)
- BCR (BCR activator of RhoGEF and GTPase)
- BLNK (B cell linker)
- CBFA2T2 (CBFA2/RUNX1 partner transcriptional co-repressor 2)
- CD55 (CD55 molecule (Cromer blood group))
- CDH2 (cadherin 2)
- CIB2 (calcium and integrin binding family member 2)
- CLDN7 (claudin 7)
- CPS1 (carbamoyl-phosphate synthase 1)
- DDX49 (DEAD-box helicase 49)
- DEPDC5 (DEP domain containing 5, GATOR1 subcomplex subunit)
- DHRS12 (dehydrogenase/reductase 12)
- DHRS2 (dehydrogenase/reductase 2)
- DLEC1 (DLEC1 cilia and flagella associated protein)
- DNAL4 (dynein axonemal light chain 4)
- DOK4 (docking protein 4)
- EHD1 (EH domain containing 1)
- EPHA7 (EPH receptor A7)
- GPATCH8 (G-patch domain containing 8)
- HCG4 (HLA complex group 4)
- HCG4B (HLA complex group 4B)
- HEBP2 (heme binding protein 2)
- HSD17B12 (hydroxysteroid 17-beta dehydrogenase 12)
- IGFBP2 (insulin like growth factor binding protein 2)
- ILK (integrin linked kinase)
- KLF3-AS1 (KLF3 antisense RNA 1)
- MAST2 (microtubule associated serine/threonine kinase 2)
- MELK (maternal embryonic leucine zipper kinase)
- NOP14-AS1 (NOP14 antisense RNA 1)
- SSBP2 (single stranded DNA binding protein 2)
